Y-33075
Homo sapiens, Harmonizome dataset DeepCoverMOA Drug Mechanisms of Action

Link: https://pubchem.ncbi.nlm.nih.gov/compound/9810884
Set type: drug perturbation
Association: gene-small molecule associations by differential expression of gene following small molecule perturbation
Measurement: protein expression by mass spectrometry

High expression (100):
- CLK1 (CDC like kinase 1)
- POF1B (POF1B actin binding protein)
- CDC37 (cell division cycle 37, HSP90 cochaperone)
- DNAH12 (dynein axonemal heavy chain 12)
- CLK4 (CDC like kinase 4)
- AZGP1 (alpha-2-glycoprotein 1, zinc-binding)
- ICAM5 (intercellular adhesion molecule 5)
- MAP4 (microtubule associated protein 4)
- APLP1 (amyloid beta precursor like protein 1)
- F5 (coagulation factor V)
- CLK3 (CDC like kinase 3)
- KMT2B (lysine methyltransferase 2B)
- F10 (coagulation factor X)
- FBXL8 (F-box and leucine rich repeat protein 8)
- GREB1 (growth regulating estrogen receptor binding 1)
- SYCP1 (synaptonemal complex protein 1)
- LARGE2 (LARGE xylosyl- and glucuronyltransferase 2)
- ZNF174 (zinc finger protein 174)
- ESPN (espin)
- MTG2 (mitochondrial ribosome associated GTPase 2)
- CDC25A (cell division cycle 25A)
- CDCA5 (cell division cycle associated 5)
- CLK2 (CDC like kinase 2)
- FOXM1 (forkhead box M1)
- TP53 (tumor protein p53)
- HINFP (histone H4 transcription factor)
- MAPK8IP3 (mitogen-activated protein kinase 8 interacting protein 3)
- PLA2G6 (phospholipase A2 group VI)
- PRC1 (protein regulator of cytokinesis 1)
- CCNT2 (cyclin T2)
- NDOR1 (NADPH dependent diflavin oxidoreductase 1)
- CHKB (choline kinase beta)
- PLIN2 (perilipin 2)
- ARVCF (ARVCF delta catenin family member)
- RCAN1 (regulator of calcineurin 1)
- SGSH (N-sulfoglucosamine sulfohydrolase)
- CDK9 (cyclin dependent kinase 9)
- DALRD3 (DALR anticodon binding domain containing 3)
- PIP (prolactin induced protein)
- CDCA3 (cell division cycle associated 3)
- GPATCH3 (G-patch domain containing 3)
- CENATAC (centrosomal AT-AC splicing factor)
- WDR53 (WD repeat domain 53)
- E2F7 (E2F transcription factor 7)
- HOXB7 (homeobox B7)
- DNAH14 (dynein axonemal heavy chain 14)
- PTPN14 (protein tyrosine phosphatase non-receptor type 14)
- PHLDA3 (pleckstrin homology like domain family A member 3)
- UBE2E2 (ubiquitin conjugating enzyme E2 E2)
- ZRSR2 (zinc finger CCCH-type, RNA binding motif and serine/arginine rich 2)
- H1-6 (H1.6 linker histone, cluster member)
- SCN11A (sodium voltage-gated channel alpha subunit 11)
- BCL6 (BCL6 transcription repressor)
- NAXD (NAD(P)HX dehydratase)
- CCNB1 (cyclin B1)
- ZNF714 (zinc finger protein 714)
- MSL3B (MSL complex subunit 3B)
- JMJD8 (jumonji domain containing 8)
- TACC3 (transforming acidic coiled-coil containing protein 3)
- RAD54L (RAD54 like)
- NME3 (NME/NM23 nucleoside diphosphate kinase 3)
- ANKRD46 (ankyrin repeat domain 46)
- YDJC (YdjC chitooligosaccharide deacetylase homolog)
- GLMP (glycosylated lysosomal membrane protein)
- POLR1D (RNA polymerase I and III subunit D)
- MSANTD3 (Myb/SANT DNA binding domain containing 3)
- PPP2R3C (protein phosphatase 2 regulatory subunit B''gamma)
- RRP7A (ribosomal RNA processing 7 homolog A)
- CCNT1 (cyclin T1)
- CEP89 (centrosomal protein 89)
- DPP7 (dipeptidyl peptidase 7)
- RBM4 (RNA binding motif protein 4)
- TMUB1 (transmembrane and ubiquitin like domain containing 1)
- AURKA (aurora kinase A)
- RHOD (ras homolog family member D)
- COASY (Coenzyme A synthase)
- MRM2 (mitochondrial rRNA methyltransferase 2)
- MARCKS (myristoylated alanine rich protein kinase C substrate)
- SCNM1 (sodium channel modifier 1)
- TRAIP (TRAF interacting protein)
- MIB2 (MIB E3 ubiquitin protein ligase 2)
- TPX2 (TPX2 microtubule nucleation factor)
- CUEDC2 (CUE domain containing 2)
- ANKRD24 (ankyrin repeat domain 24)
- ORC1 (origin recognition complex subunit 1)
- ZNF469 (zinc finger protein 469)
- SIRT7 (sirtuin 7)
- CRY2 (cryptochrome circadian regulator 2)
- NACC2 (NACC family member 2)
- ANKS6 (ankyrin repeat and sterile alpha motif domain containing 6)
- CLCN2 (chloride voltage-gated channel 2)
- FN1 (fibronectin 1)
- CBLL1 (Cbl proto-oncogene like 1)
- CD63 (CD63 molecule)
- KAT8 (lysine acetyltransferase 8)
- FBXL6 (F-box and leucine rich repeat protein 6)
- ZC3H11A (zinc finger CCCH-type containing 11A)
- IKBIP (IKBKB interacting protein)
- FAM204A (family with sequence similarity 204 member A)
- PRR11 (proline rich 11)

Low expression (100):
- USP53 (ubiquitin specific peptidase 53)
- TNS4 (tensin 4)
- DKK1 (dickkopf Wnt signaling pathway inhibitor 1)
- SERPINE1 (serpin family E member 1)
- EXO1 (exonuclease 1)
- MT2A (metallothionein 2A)
- NCAM1 (neural cell adhesion molecule 1)
- JUNB (JunB proto-oncogene, AP-1 transcription factor subunit)
- NR1D1 (nuclear receptor subfamily 1 group D member 1)
- AFF1 (ALF transcription elongation factor 1)
- TNFRSF6B (TNF receptor superfamily member 6b)
- PRKCD (protein kinase C delta)
- CYP24A1 (cytochrome P450 family 24 subfamily A member 1)
- AXL (AXL receptor tyrosine kinase)
- AREG (amphiregulin)
- SDC4 (syndecan 4)
- CENPH (centromere protein H)
- FOSL2 (FOS like 2, AP-1 transcription factor subunit)
- SEMA4F (ssemaphorin 4F)
- SQSTM1 (sequestosome 1)
- REPS2 (RALBP1 associated Eps domain containing 2)
- KMT5A (lysine methyltransferase 5A)
- MAFF (MAF bZIP transcription factor F)
- SAPCD2 (suppressor APC domain containing 2)
- CRIM1 (cysteine rich transmembrane BMP regulator 1)
- IVNS1ABP (influenza virus NS1A binding protein)
- AKAP12 (A-kinase anchoring protein 12)
- FGD1 (FYVE, RhoGEF and PH domain containing 1)
- MT1X (metallothionein 1X)
- PLAU (plasminogen activator, urokinase)
- RB1CC1 (RB1 inducible coiled-coil 1)
- ARL13B (ARF like GTPase 13B)
- FOXO1 (forkhead box O1)
- DZIP3 (DAZ interacting zinc finger protein 3)
- MT1E (metallothionein 1E)
- DUSP4 (dual specificity phosphatase 4)
- PSIP1 (PC4 and SRSF1 interacting protein 1)
- PRR3 (proline rich 3)
- DCLK2 (doublecortin like kinase 2)
- ZFYVE28 (zinc finger FYVE-type containing 28)
- RRM2 (ribonucleotide reductase regulatory subunit M2)
- SYTL3 (synaptotagmin like 3)
- OBSL1 (obscurin like cytoskeletal adaptor 1)
- RHOBTB3 (Rho related BTB domain containing 3)
- ARHGEF28 (Rho guanine nucleotide exchange factor 28)
- TACSTD2 (tumor associated calcium signal transducer 2)
- EIF4EBP1 (eukaryotic translation initiation factor 4E binding protein 1)
- MPRIP (myosin phosphatase Rho interacting protein)
- ZSWIM8 (zinc finger SWIM-type containing 8)
- H1-0 (H1.0 linker histone)
- LCORL (ligand dependent nuclear receptor corepressor like)
- FBLIM1 (filamin binding LIM protein 1)
- DUOX1 (dual oxidase 1)
- KLF4 (KLF transcription factor 4)
- ULK1 (unc-51 like autophagy activating kinase 1)
- SOX13 (SRY-box transcription factor 13)
- WWC1 (WW and C2 domain containing 1)
- RIPK4 (receptor interacting serine/threonine kinase 4)
- WDR25 (WD repeat domain 25)
- GPRC5A (G protein-coupled receptor class C group 5 member A)
- NABP1 (nucleic acid binding protein 1)
- PPP1R15B (protein phosphatase 1 regulatory subunit 15B)
- ABHD3 (abhydrolase domain containing 3, phospholipase)
- BTBD8 (BTB domain containing 8)
- ELFN1 (extracellular leucine rich repeat and fibronectin type III domain containing 1)
- ZC3H6 (zinc finger CCCH-type containing 6)
- MORC4 (MORC family CW-type zinc finger 4)
- ARHGAP23 (Rho GTPase activating protein 23)
- PFDN4 (prefoldin subunit 4)
- OGT (O-linked N-acetylglucosamine (GlcNAc) transferase)
- CCSAP (centriole, cilia and spindle associated protein)
- IRS1 (insulin receptor substrate 1)
- RTN4R (reticulon 4 receptor)
- NCOA1 (nuclear receptor coactivator 1)
- DAB2 (DAB adaptor protein 2)
- LTO1 (LTO1 maturation factor of ABCE1)
- THSD4 (thrombospondin type 1 domain containing 4)
- IKZF5 (IKAROS family zinc finger 5)
- PPP1R15A (protein phosphatase 1 regulatory subunit 15A)
- CEBPB (CCAAT enhancer binding protein beta)
- AKNA (AT-hook transcription factor)
- FAM8A1 (family with sequence similarity 8 member A1)
- MAP3K5 (mitogen-activated protein kinase kinase kinase 5)
- MSH5 (mutS homolog 5)
- RBM47 (RNA binding motif protein 47)
- SLC7A11 (solute carrier family 7 member 11)
- SDCCAG8 (SHH signaling and ciliogenesis regulator SDCCAG8)
- DUSP6 (dual specificity phosphatase 6)
- ZUP1 (zinc finger containing ubiquitin peptidase 1)
- ATF6B (activating transcription factor 6 beta)
- CSRP2 (cysteine and glycine rich protein 2)
- HELB (DNA helicase B)
- ZFTRAF1 (zinc finger TRAF-type and ring finger containing 1)
- CCPG1 (cell cycle progression 1)
- ZNF552 (zinc finger protein 552)
- CCDC88A (coiled-coil and HOOK domain protein 88A)
- KLF10 (KLF transcription factor 10)
- KLHL17 (kelch like family member 17)
- MINDY4 (MINDY lysine 48 deubiquitinase 4)
- CHST7 (carbohydrate sulfotransferase 7)
